Organism: Homo sapiens
Source: Harmonizome dataset Tahoe Therapeutics Tahoe 100M Perturbation Atlas
Set type: drug perturbation
Association: gene-drug perturbation associations by differential expression of gene following drug perturbation
Measurement: gene expression by RNA-seq

Increased expression (100):
ERBB4, ERC1, ZNF638, GPC6, GBE1, FN1, COL5A2, DTNA, ADAMTS6, PLOD2, SAMD4A, HERC4, ZSWIM6, VGF, PDPK1, NDRG1, EFNA5, BCAS3, FLNB, RNF213, ZFAND3, VEGFA, NALF1, MYOF, CTNNA2,
FTH1, MCTP1, MMAB, SMAD3, SOX5, ARHGAP32, MED13L, MYO6, BABAM2, PDLIM5, EIF2AK2, EXT1, RERE, KDM2A, EGFR, NLGN1, MKLN1, PBX3, FMNL2, ROBO2, JARID2, TM4SF1, CD44, CSNK1A1, B2M,
ASCC3, OGA, SMYD3, FNDC3B, TBL1XR1, BAZ2B, PTPRD, FAT1, ROBO1, HNRNPU, TRIO, ZBTB20, PTK2, TCF7L2, RPS27A, ATRX, KMT2C, UBR5, IQGAP1, MAGI2, RBM39, RTN4, KTN1, PPFIBP1, IMMP2L,
ATXN1, GLS2, HNRNPC, KDM3A, WAC, ARPC2, PRELID2, MACF1, RSF1, SERPINE2, TMEM45B, RAB1A, DST, ERRFI1, LSAMP, ARID1B, AKAP12, SLTM, NPM1, LRRFIP1, EZR, MAML2, IGF2, ARB2A, ELOF1

Decreased expression (100):
GAPDH PTMA HSP90B1 PDE4D RPS6 CD55 CXCL8 EIF1 HSPA5 ERO1A PKM TPT1 MCL1 AGAP1 H3-3B LAMA4 POTEF P4HB HNRNPA2B1 PDE10A RPS8 MT2A PGK1 NAP1L1 CALM1
HSP90AA1 RPS3 HSP90AB1 FNDC3A VIM NKD1 RPL35A JMJD1C PSD3 HUWE1 DCBLD2 RPL11 RPL23 SBF2 RPS12 PIBF1 UBC CNOT4 FTL MYCBP2 ZNF292 ERC2 ROCK1 ACTG1 SEC31A
VCL SRPK2 EEF2 TAX1BP1 TMTC2 RLF KMT2E RPL19 GOLGB1 TMSB10 ARID2 SMC5 PABPC1 TANC2 CCNI COG5 TXNRD1 ADAM9 NCOA3 IGF2BP2 SPAG9 ATP2B1 ARHGEF12 LDHA NUP58
SRRM2 POLR2A NAV2 DSCAM ELL2 NAMPT CANX SPIDR USP34 SLC2A3 PARD3 ADAM10 RPL37A PITPNC1 RAB7A GSK3B VMP1 MYO1E SND1 SEMA3A MYH9 MAP4 ANXA2 PRRC2C SQSTM1

Gene set: RMC-6236_NCI-H596
RMC-6236 perturbation in NCI-H596 cell line (Tahoe Therapeutics)
